# CHAF1B

Organism: Homo sapiens
Source: CM4AI KOLF21J CRISPRi Gene Perturbation Atlas, Harmonizome

Up-regulated genes (175):
ACOX1, ADGRF3, ADORA1, ADORA2B, AFG2B, ALKBH3, AMOT, AQP3, ARSD, ATCAY, BAALC, BMP6, C1orf116, CACNB1, CACNB3, CASP7, CBLIF, CC2D2A, CCR4, CD109, CD247, CD72, CDC42BPB, CEP68, CEP78,
CFAP300, CHD3, CKMT1A, CNKSR1, COG2, COL5A1, COL9A2, COLQ, CPEB2, CSRNP1, DCAF5, DHRS2, DLD, DMGDH, DNAAF4, DNAJC4, E2F8, EFHC1, EME1, ERMARD, EXOC3L2, FAIM, FJX1, FUCA1, FZD4,
GAB3, GADD45B, GAS6, GATC, GEMIN4, GIPC2, GMPPB, GPATCH11, GRAMD2A, GTPBP3, H2BC11, H3C2, H4C4, H4C5, HAUS8, HPS6, HSD17B8, IGFBPL1, IL13RA1, IL20RB, IL4R, IPO8, KIAA1549L, KIFC2, KLF8,
KLHDC7A, LAMA4, LARP4B, LCMT2, LGALS7B, LPAR2, LRCH2, MARCHF8, MBD1, MDGA2, MED12, MFSD8, MKS1, MMP14, MOV10, MPDU1, MTLN, MYMX, NACAD, NEK11, NEXMIF, NOTCH2NLA, NPIPA2, NRN1L, NUDT4B,
OLFM1, P2RX4, P4HA3, PADI2, PCDHGA6, PDE1A, PEA15, PML, PNN, POLK, POLR1E, POMZP3, POP4, PPP1R16B, PPP1R3E, PRELID2, PRSS35, RAF1, RANBP3, RASL10B, RCSD1, RELA, RGMB, RIC8A, RIT2,
RNASEH2A, RNF215, RUBCNL, SBNO1, SEMA4G, SEMA6D, SFR1, SGCB, SGSM2, SIRPA, SLC25A53, SLC26A5, SLC38A12, SLC7A7, SNCB, SPMIP8, SPRYD7, SPTSSB, SRRD, TAC3, TAF3, TCL1A, TCL1B, TEC, TMEM107,
TMEM175, TMEM229A, TMEM37, TMEM52, TMEM86B, TMEM94, TNC, TOP3B, TP53RK, TRIP13, TRPM6, TSC22D4, TTC16, U2AF1L4, UNC93B1, UPF1, UPK3BL1, VSTM4, ZCCHC9, ZFAND4, ZFPM2, ZNF629, ZNF71, ZNF723, ZSWIM3
